Gene set: Temoporfin
Species: Homo sapiens
Database: Enrichr library LINCS L1000 Chem Pert Consensus Sigs
Set type: genes differentially expressed after treatment with a drug or compound
Resource: https://maayanlab.cloud/sigcom-lincs/#/Download

Up-regulated or higher (245):
ARHGEF7, SYNGR2, RBPMS, LIMCH1, SLC29A1, NRIP1, KCNJ15, PRPF8, MTCL1, LY6E, PCGF3, SPOCK1, KIAA0232, C3, RABEP2, AMIGO2, SLIT2, SNRNP70, TNC, EEF1D, SEMA3F, SETBP1, HOXC10, DBN1, LAMA5,
TST, FASN, INPP5A, LBH, KCNK3, INSR, MYLK, SLC75A1, RTN2, BOP1, MYRF, VCAN, ELAC2, SH3TC1, GNG11, RUVBL1, CPB1, TENM4, SIGLEC15, PTP4A3, DUSP7, TRPS1, COL16A1, COL4A6, DGKD,
BICC1, AGRN, TNS1, PLA1A, ISL1, DHCR24, ZBTB18, TGFB1, ABCC4, ZNF217, TGFB1I1, EHD2, ATP2A2, SLC35F2, TBC1D8, ALOX5, SVIL, BIK, SLC7A5, GAS1, SLC19A2, SLC7A8, NT5E, MAZ, JMJD6,
UPK1B, USP22, MRFAP1L1, SLC52A2, DHCR7, EIF1AY, CSF1R, PXDN, PSME4, CALR, CNPY3, ACADVL, LAT2, TNNI2, AKR1C2, SPON2, GREM1, ACSL1, ARID1A, PDLIM7, HOXC6, PCDH17, LAMB1, PLAC8, SVEP1,
CDR2L, AFF1, GAB2, PEG10, TFPI2, COL4A5, CLGN, CDC34, SPINK1, UCP2, SCAMP4, SCRIB, PDLIM3, MMP2, HNRNPM, NCOA3, PDLIM5, KIAA0930, PROM1, HSPB8, DEPTOR, ENTPD4, RAB40B, RIN2, DES,
THBS4, ATP9A, GRINA, NBEA, IPO13, CEP170, ZHX2, CCL20, DOCK9, CAPN1, GABRE, SLC38A1, ABCC5, SGCE, SLC24A3, NAA16, EEF1A2, FBLN1, TCF20, PRKCZ, TOP2B, TPM2, MYBPC1, FOXA1, HSF1,
EHBP1L1, PDGFRL, FADS2, STC1, FARP1, TRIO, DPT, TLN1, AKR1C1, NNMT, TSPYL5, COL5A1, TIMP1, PIK3R3, SYNM, MMP7, ADCY9, PUF60, TGFBI, ELK3, MB, CARMIL1, SQLE, ASRGL1, TCF4,
RAB20, TMPRSS3, CBX5, PFKFB3, HOXA11, VTCN1, TACC3, PYGM, DTX4, SRC, AXL, SFRP1, TBL1X, MN1, FADS1, PLAAT3, IKZF1, FOXF1, CFD, NPTX2, KANK2, DRAM1, FGFR2, PRKAR2B, MEIS2,
SLC43A3, NFATC4, TBC1D9, TNNT1, NIT1, NBL1, ZCCHC14, BLNK, HPSE, NAV3, LGR4, ATAD2, PTPN13, ANKRD10, SLC12A2, CPM, IL7R, SLC1A4, SLC4A2, RUNX1, MBP, NXN, LRIG1, PFKM, FLRT3,
CTSL, MPRIP, LTBP3, PLPP2, WWC1, RPN1, PROCR, SMTN, RPS4Y1, CILP, STIP1, CBS, EMP3, CKM, FBN2, MYO6, LMNB2, E2F2, ADRB2, GOLT1B

Down-regulated or lower (243):
MYL12B, NRN1, GPM6B, CA4, HSPA2, CD52, SAT1, CAMP, RPL10A, CCNB1, APOO, CAV1, GAP43, F2RL1, IFITM1, FCGBP, AOC1, IFI27, ID3, SKAP2, ZMAT3, ACTA2, ARG1, MT1F, NPIPB3,
HOPX, COL9A3, AK4, ABLIM1, TMEM176A, EIF3F, RPS27L, OAT, CD69, TBX2, BCL2A1, EDNRB, PSIP1, RGS1, LITAF, COG7, GGH, COMMD10, TCTN3, MREG, LAMTOR5, EPCAM, MT2A, EIF2D, IER5,
BBOX1, IRF6, EGR2, COX7C, DPH2, DYNLL1, ADH5, BPI, NFATC3, NOP53, RPL14, FN1, TCTA, KLF6, DENND2D, DUT, DRC9, RPL29, TP53I3, TARBP1, TUBB2B, MDH1, ZFP36L2, NSA2, CRABP1,
ENO1, ALOX5AP, PTN, WSB2, ADM, RMND1, SPARCL1, AQP9, MPHOSPH8, RAD23B, MIF, PCK1, JAG1, PGAM1, CCNB1IP1, FAR2, GSTO1, PAH, PSMB9, ID4, TRMT2B, SCG2, ALDH3A2, MARCKS, TMEM176B,
ACOT9, CEACAM8, FERMT1, LTF, PPA1, LETMD1, TUBB2A, TFDP2, CXCL13, MUC2, S100A10, RPL35, TCEAL2, PLGRKT, CD83, BEX3, SPINK2, SMYD2, DPYS, CLEC2B, KLF9, RGCC, ENPP4, PLP1, LRRN3,
PHLDA2, EPB41L4B, VAMP8, CXADR, S100A2, PTGER4, IL2RG, AKIRIN1, IGLL1, MOCS2, CSTA, HMGN2, DNAJB1, DIAPH2, RPS25, DIO1, TAGLN2, SLC2A5, CHI3L1, BDH2, MAT2B, ALDH6A1, PLPP3, PCNA, CDH1,
S100B, PLK2, NPM1, ADPRM, ANXA1, ALDH5A1, DSTN, PLSCR4, AP3S1, FABP1, HSP90AA1, DAZAP2, DEFA4, PODXL, REEP5, ADD3, MCL1, ARPC5, SPP1, MSRA, RRAGD, ADH1B, SLC17A5, RPS5, HSPA6,
ABCA8, PGK1, NEBL, HEY1, SRGN, GJA1, SPATS2L, MIA, INPP5F, KRT5, CRELD2, FABP4, IL17RB, ITFG1, COCH, VPS8, RNASE6, SNX3, COX7A2, PDE8B, IVNS1ABP, DSP, FABP7, IL13RA2, RAB11FIP1,
ZIC1, SELL, ARL4A, CD59, TYRP1, ADAT1, SPINT2, DMD, CD40, RHOB, BTF3, HINT1, MMP12, LTA4H, RBP4, GABARAPL2, COX7A2L, MS4A12, SULT1C2, PIGP, LY75, LY96, GRIA2, FMO4, TMEM230,
PPP1R11, MAGT1, MCUR1, TDP2, SLC25A6, ARMCX2, TOX, LAMP3, KLF4, BAALC, ACOT13, PSME1, TBCA, CCNG1, DUSP2, POSTN, NEDD9, ATF3
